mebhydrolin-4795
Homo sapiens, Harmonizome dataset CMAP Signatures of Differentially Expressed Genes for Small Molecules

Set type: small molecule perturbation
Association: gene-small molecule associations by differential expression of gene following small molecule perturbation
Measurement: gene expression by microarray

Increased expression (100):
- ADGRA2 (adhesion G protein-coupled receptor A2)
- AFDN-DT (AFDN divergent transcript)
- AGAP2 (ArfGAP with GTPase domain, ankyrin repeat and PH domain 2)
- AIPL1 (AIP like 1 HSP90 co-chaperone)
- AKAP8L (A-kinase anchoring protein 8 like)
- AMACR (alpha-methylacyl-CoA racemase)
- ANG (angiogenin)
- ARL4D (ARF like GTPase 4D)
- ART1 (ADP-ribosyltransferase 1)
- B3GNT3 (UDP-GlcNAc:betaGal beta-1,3-N-acetylglucosaminyltransferase 3)
- BGLAP (bone gamma-carboxyglutamate protein)
- BTNL3 (butyrophilin like 3)
- C1orf54 (chromosome 1 open reading frame 54)
- CAMK1 (calcium/calmodulin dependent protein kinase I)
- CASR (calcium sensing receptor)
- CCZ1B (CCZ1B vacuolar protein trafficking and biogenesis associated)
- CD34 (CD34 molecule)
- CDC42EP3 (CDC42 effector protein 3)
- CDK13 (cyclin dependent kinase 13)
- CEP250 (centrosomal protein 250)
- CFP (complement factor properdin)
- CKMT2 (creatine kinase, mitochondrial 2)
- COL4A4 (collagen type IV alpha 4 chain)
- DOK1 (docking protein 1)
- DUSP13B (dual specificity phosphatase 13B)
- EFNA3 (ephrin A3)
- ENO3 (enolase 3)
- EPHA1 (EPH receptor A1)
- ERCC6 (ERCC excision repair 6, chromatin remodeling factor)
- F2RL1 (F2R like trypsin receptor 1)
- FAM224A (family with sequence similarity 224 member A)
- FBLN1 (fibulin 1)
- FGF2 (fibroblast growth factor 2)
- GLS (glutaminase)
- GPR137 (G protein-coupled receptor 137)
- GPR3 (G protein-coupled receptor 3)
- HABP2 (hyaluronan binding protein 2)
- HCFC1 (host cell factor C1)
- ICOSLG (inducible T cell costimulator ligand)
- IL33R (interleukin 33 receptor)
- IZUMO4 (IZUMO family member 4)
- KCNE1 (potassium voltage-gated channel subfamily E regulatory subunit 1)
- KRT17 (keratin 17)
- KRT38 (keratin 38)
- LDB1 (LIM domain binding 1)
- LINC02249 (long independently transcribed non-coding RNA 2249)
- LMTK1 (lemur tail kinase 1)
- LPCAT3 (lysophosphatidylcholine acyltransferase 3)
- MARK4 (microtubule affinity regulating kinase 4)
- MBD2 (methyl-CpG binding domain protein 2)
- MINK1 (misshapen like kinase 1)
- MMP13 (matrix metallopeptidase 13)
- MT1F (metallothionein 1F)
- MX1 (MX dynamin like GTPase 1)
- MXD4 (MAX dimerization protein 4)
- NCKIPSD (NCK interacting protein with SH3 domain)
- NF1 (neurofibromin 1)
- NFKB2 (nuclear factor kappa B subunit 2)
- OLFML2A (olfactomedin like 2A)
- OR3A3 (olfactory receptor family 3 subfamily A member 3)
- P2RY1 (purinergic receptor P2Y1)
- PAGE4 (PAGE family member 4)
- PAPPA2 (pappalysin 2)
- PAX8 (paired box 8)
- PDE6B (phosphodiesterase 6B)
- PEAK1 (pseudopodium enriched atypical kinase 1)
- PGLYRP1 (peptidoglycan recognition protein 1)
- PIDD1 (p53-induced death domain protein 1)
- PILRA (paired immunoglobin like type 2 receptor alpha)
- PKD1 (polycystin 1, transient receptor potential channel interacting)
- PLCB3 (phospholipase C beta 3)
- PLEKHM2 (pleckstrin homology and RUN domain containing M2)
- PLXNB2 (plexin B2)
- PLXNB3 (plexin B3)
- PSEN2 (presenilin 2)
- PTGDR2 (prostaglandin D2 receptor 2)
- RARRES2 (retinoic acid receptor responder 2)
- RBP4 (retinol binding protein 4)
- REC8 (REC8 meiotic cohesin complex component)
- SAA4 (serum amyloid A4, constitutive)
- SARM1 (sterile alpha and TIR motif containing 1)
- SBNO1 (strawberry notch homolog 1)
- SERPINB13 (serpin family B member 13)
- SH3BP2 (SH3 domain binding protein 2)
- SLC12A4 (solute carrier family 12 member 4)
- SLC49A3 (solute carrier family 49 member 3)
- SPTBN1 (spectrin beta, non-erythrocytic 1)
- SRSF7 (serine and arginine rich splicing factor 7)
- SYN2 (synapsin II)
- TMPRSS4 (transmembrane serine protease 4)
- TNFRSF25 (TNF receptor superfamily member 25)
- TPMT (thiopurine S-methyltransferase)
- USB1 (U6 snRNA biogenesis phosphodiesterase 1)
- VARS1 (valyl-tRNA synthetase 1)
- WDR62 (WD repeat domain 62)
- XPNPEP1 (X-prolyl aminopeptidase 1)
- YPEL1 (yippee like 1)
- ZC3H7B (zinc finger CCCH-type containing 7B)
- ZER1 (zyg-11 related cell cycle regulator)
- ZFHX2 (zinc finger homeobox 2)

Decreased expression (100):
ABCC4, ASPSCR1, AUH, BFSP1, BMAL2, C1orf159, CASP3, CCDC9, CDADC1, CENPO, CGREF1, CILK1, DHX35, DNAL4, EPB41L5, EYA2, FBXL2, FBXO22, FOXC1, GABPA, GATB, GEMIN8, GFPT2, GJA1, GPC3,
GTF2I, GTF3C5, H1-4, H2AC18, H2BC10, H4C4, HELZ, HOXC10, HPN, HSPA1L, IFIT1, IFNGR2, IQSEC2, KCTD17, KIF13A, KLK5, LINC00597, LINS1, LOC730101, MAFB, MAMLD1, MAN2C1, MAP4K3, MFSD11, MICOS10P1,
MOCS3, MRPL41, MYO1E, N4BP3, NKX3-2, ODF2, OR7E156P, OR7E47P, PADI1, PDE12, PDE8B, PRKX, QPCT, RAB36, RAD54L2, RNF126P1, RNF38, ROBO3, RRP9, RTL10, SAYSD1, SEMA4A, SLC46A3, SPAG4, SPINK5,
STAG3L4, STEAP4, SUPT3H, SYNC, TAF1A, TAP1, TBC1D31, TIGD6, TLR5, TMEM121, TMEM177, TRAF6, TRIM25, TUBA3C, URM1, VAX2, WDCP, WDR4, ZDHHC14, ZNF134, ZNF219, ZNF586, ZNF606, ZNF654, ZNF665
